Organism: Homo sapiens
Source: CM4AI KOLF21J CRISPRi Gene Perturbation Atlas, Harmonizome

Up-regulated genes (309):
GH2, ZNF396, GAD2, GLRB, CYP1B1, SLC22A14, LIPH, IGFL4, FZD6, KLF9, TCAP, TBX6, LTF, TRMT10A, USP2, CELA2A, MARCHF11, TTLL3, GNGT2, LHCGR, LOC124902694, NSDHL, HECA, SULT1A3, ACTR3C,
SHOC1, THPO, PHOSPHO1, LHX1, ZNF804A, HRG, PFDN4, LPO, FOXE3, ASB12, OR2T8, NLRP2, FCN3, TAF1C, OR9Q1, USP27X, IFITM10, CPED1, CDRT15L2, SP100, RGPD5, GPAT2, ULBP3, LGALS14, FIBIN,
AOC3, DNAJC5G, DHFR2, OLFM2, YEATS2, MID2, CALM1, TEX12, HMX3, IGSF10, CD33, NFAM1, RASL10B, MGAT2, CFAP90, GTF2H5, BDKRB2, TENT5D, CYSLTR1, F7, SRPK3, GDF10, CBLIF, GALNTL6, DACT3,
NAALADL1, SHE, UPK3A, PLPP4, MS4A4E, B3GALT4, FAM90A1, PIGH, SLC35D2, KLK8, CES4A, AQP6, DUXA, GBP6, HEXB, SLC38A8, CYTIP, AVPR1A, CCSER1, ICMT, SLC15A5, PIRT, CLNK, KLHL33, TAS2R19,
LORICRIN, ANKRD2, CYP27B1, SLF1, LAMP5, FBXO43, ADAP1, NCAPD3, AAAS, GBA3, C1orf216, ANXA1, BMPR1A, LGALSL, STK31, TMTC3, MOSPD2, PRB2, ICAM4, PTP4A1, CIMIP4, ADAM29, KCNH3, HGD, LUZP2,
FBXO34, SYT10, KLHDC1, C2CD4D, ADTRP, KLHL31, CATSPERD, TTC38, ACSM1, BCO1, C11orf87, ALKAL1, GP1BA, CIAO3, HUS1B, PATE2, CNOT11, DCAF8L2, CRIP3, ZNF577, MAP7D1, NKPD1, WEE2, DQX1, POTEI,
LINC02798, GJD3, MUCL1, KRT19, UGT2B4, ELFN2, ZNF605, GALM, CDH9, GNA15, MPV17L, GJB1, KCTD19, VWA5B2, SCEL, NEDD4L, IL21R, C19orf67, PPP1R3D, FGL1, COL21A1, PLA2G4A, BRINP3, TTLL8, MYH10,
ABLIM3, KLHL4, SMIM17, ADGRD1, C1QTNF8, ATP1A4, HFE, CCR6, MYH15, TRPV6, MT1M, MCAT, FOXN4, PPP1R2, ANKRD62, MC5R, PCDHA2, PTGDR, GARIN1A, CCDC83, CAPS, R3HDML, MMAB, ALOX15, PRDM7,
KRTAP5-9, CYP7B1, GJC2, KCNK15, FOLR1, ZNF705D, ERICH5, PRPF18, NAA60, GJB3, ARGFX, NIM1K, WNT8B, ARHGEF26, ALDH3B1, KCNN4, WAS, NOL11, FXYD3, SPAM1, TEX35, TOR4A, OR2D2, CCDC163, NPAS4,
ABCC9, SLC37A2, PGAM4, REP15, KCNE4, SP110, HRH1, ZNF441, SPINK6, SSTR1, MMP28, ARHGEF10, OSTN, CSAG1, GALK2, DKK1, C20orf204, PLGLB1, ADAMTS9, SCGB1A1, KISS1R, LCN15, FAM53B, MRPS18B, IFIH1,
TOMM20L, GATA4, GREP1, RSPH14, ZMYND15, LHX6, CPB1, YIPF7, SLC16A11, CFAP141, LEP, AKIP1, NR4A3, TAF1D, TAS2R10, DIO1, ADGRE3, MAEL, ACAN, DIABLO, CELF6, GPR26, KRT222, PRKRA, ODAPH,
NIBAN3, GBX2, RAD51AP2, MFSD2A, ESR1, ARSI, TMEM191C, KMT2C, IGFBP5, CHI3L2, MAPK8IP2, EBI3, CD163, NT5C1B, DDX4, SLC4A1, VMO1, TMEM88, SPAAR, SMOC1, LOC124904542, OR14J1, CXorf58, EPHA5, LPAR5,
DRP2, DAW1, DNAI7, MAP2K5, FNDC9, TIE1, SP6, KNG1, GRTP1

Silenced gene: FOXI3
